# Daidzin_MIA PaCa-2

Organism: Homo sapiens
Source: Harmonizome dataset Tahoe Therapeutics Tahoe 100M Perturbation Atlas
Set type: drug perturbation
Association: gene-drug perturbation associations by differential expression of gene following drug perturbation
Measurement: gene expression by RNA-seq

Daidzin perturbation in MIA PaCa-2 cell line (Tahoe Therapeutics)

Increased expression (100):
EEF1A1, DLG1, GPRC5A, PTMA, DST, ANKRD11, HIVEP3, EXOC4, RAD51B, RAI1, CENPF, DOCK11, SPATS2L, GOLGA4, PRELID2, KCNMA1, EZR, EHBP1, FNIP1, GBE1, TBC1D5, EEF2, FMNL2, SLK, ERC1,
TNFRSF10D, SBF2, EFNA5, SMYD3, OGT, RPL23, SYNCRIP, ANKRD12, ANKRD36, FUS, AHNAK2, BABAM2, YEATS2, AGAP1, TSC22D1, MBNL2, ZNF292, TRA2B, YWHAE, MT2A, PTK2, RTTN, CALM2, TANC2, CDK19,
TNFRSF10B, UBAP2L, POLR2A, PABPC1, FLNB, ESYT2, MKI67, CFDP1, MINK1, CHD9, TRERF1, OGA, VEGFA, KMT2C, DENND1A, PTBP2, AKAP9, MAP4, TTC28, GYS1, TOP6BL, LUC7L3, THOC2, SRGAP1, ZNF148,
LPP, PTPRF, CD109, GPBP1L1, HSP90AA1, NDRG1, KIRREL1, PARP4, GIGYF2, EIF4H, MBD5, ANXA1, APP, RPL7A, SINHCAF, DIP2C, EIF4B, VPS35, SEC61A1, PDE8A, ANXA2, PHF21A, N4BP2L2, MOK, MAD1L1

Decreased expression (100):
ERRFI1, TP63, TXNRD1, SPAG9, HSPA5, GAPDH, SMURF2, PTPN12, LOC112694756, WWTR1, EGR1, KTN1, POTEF, SCD, NFAT5, CANX, PHLDA1, SLC4A7, TM4SF1, KMT2E, TFPI, ZEB1, TMEM41B, USP34, ERO1A,
CAPRIN2, FBXO11, USP12, RPS2, TSC22D2, CDCP1, EREG, ZSWIM6, GNB1, SP100, ARID4B, HMGA1, TPT1, KPNA4, RAPH1, VMP1, ASAP1, SEMA3C, ZFAND3, ARHGAP5, ZFP36L1, PCBP2, NUP58, SOD2, TBL1XR1,
TGM2, EIF4A2, IPO7, CSNK1A1, RCOR1, ARIH1, IFIH1, ACTR2, NFE2L2, PTP4A2, ATP13A3, RIGI, BIRC3, PYGL, VDAC1, CLTC, CXCL8, WARS1, SPRY4, NFKBIA, SEMA3A, PLSCR1, CNBP, RPL12, NEK10,
HSP90B1, PDIA3, LRPPRC, MARK3, HP1BP3, CMIP, PAPOLA, ITGB1, ECE1, HOMER1, ETS1, SGK1, CLIP2, KDM3A, DNER, SLC25A36, STRN3, MAP1LC3B, HNRNPC, RPL27A, CFLAR, TAOK1, HLA-B, BICD1, SMARCC1
